Organism: Homo sapiens
Source: Enrichr library HDSigDB Human 2021
Set type: gene signatures collected for Huntington's disease research
Resource: https://www.hdinhd.org/

Genes (136):
- SLC27A3 (solute carrier family 27 member 3)
- TCF19 (transcription factor 19)
- SLC7A4 (solute carrier family 7 member 4)
- NAPRT (nicotinate phosphoribosyltransferase)
- AGPAT1 (1-acylglycerol-3-phosphate O-acyltransferase 1)
- PKIG (cAMP-dependent protein kinase inhibitor gamma)
- DOC2A (double C2 domain alpha)
- STMN4 (stathmin 4)
- PHYHIP (phytanoyl-CoA 2-hydroxylase interacting protein)
- NAGPA (N-acetylglucosamine-1-phosphodiester alpha-N-acetylglucosaminidase)
- SPOUT1 (SPOUT domain containing methyltransferase 1)
- WNT7B (Wnt family member 7B)
- AVPI1 (arginine vasopressin induced 1)
- NUDT3 (nudix hydrolase 3)
- PGAP3 (post-GPI attachment to proteins phospholipase 3)
- RND2 (Rho family GTPase 2)
- AGFG2 (ArfGAP with FG repeats 2)
- SARS1 (seryl-tRNA synthetase 1)
- KCNJ9 (potassium inwardly rectifying channel subfamily J member 9)
- PLEKHA4 (pleckstrin homology domain containing A4)
- BLVRB (biliverdin reductase B)
- IGFBP4 (insulin like growth factor binding protein 4)
- ST3GAL3 (ST3 beta-galactoside alpha-2,3-sialyltransferase 3)
- ATF4 (activating transcription factor 4)
- LTK (leukocyte receptor tyrosine kinase)
- RSPO1 (R-spondin 1)
- PAK6 (p21 (RAC1) activated kinase 6)
- CIAO3 (cytosolic iron-sulfur assembly component 3)
- PFKL (phosphofructokinase, liver type)
- PIANP (PILR alpha associated neural protein)
- HHATL (hedgehog acyltransferase like)
- C2CD2L (C2CD2 like)
- KCNJ11 (potassium inwardly rectifying channel subfamily J member 11)
- CHGA (chromogranin A)
- RGS14 (regulator of G protein signaling 14)
- SLC30A3 (solute carrier family 30 member 3)
- BUB1B-PAK6 (BUB1B-PAK6 readthrough)
- SLC17A7 (solute carrier family 17 member 7)
- BOK (BCL2 family apoptosis regulator BOK)
- PPP1R1A (protein phosphatase 1 regulatory inhibitor subunit 1A)
- USP2 (ubiquitin specific peptidase 2)
- CLEC11A (C-type lectin domain containing 11A)
- CRACDL (CRACD like)
- SUDS3 (SIN3A corepressor complex component SDS3)
- NAPA (NSF attachment protein alpha)
- CORT (cortistatin)
- TMEM38A (transmembrane protein 38A)
- CYP46A1 (cytochrome P450 family 46 subfamily A member 1)
- CPLX1 (complexin 1)
- DBP (D-box binding PAR bZIP transcription factor)
- ZFYVE28 (zinc finger FYVE-type containing 28)
- THPO (thrombopoietin)
- GRM2 (glutamate metabotropic receptor 2)
- WSB2 (WD repeat and SOCS box containing 2)
- MBOAT7 (membrane bound acylglycerophosphatidylinositol O-acyltransferase MBOAT7)
- MVD (mevalonate diphosphate decarboxylase)
- VWA1 (von Willebrand factor A domain containing 1)
- FAM163B (family with sequence similarity 163 member B)
- PLXND1 (plexin D1)
- CPLX3 (complexin 3)
- CDK9 (cyclin dependent kinase 9)
- BBLN (bublin coiled coil protein)
- LDHD (lactate dehydrogenase D)
- NRN1L (neuritin 1 like)
- HRAS (HRas proto-oncogene, GTPase)
- CALM2 (calmodulin 2)
- ARHGEF25 (Rho guanine nucleotide exchange factor 25)
- HKDC1 (hexokinase domain containing 1)
- ADRA1B (adrenoceptor alpha 1B)
- PLEKHO1 (pleckstrin homology domain containing O1)
- CALM3 (calmodulin 3)
- PLD3 (phospholipase D family member 3)
- SIGMAR1 (sigma receptor chaperone 1)
- ACTR1B (actin related protein 1B)
- RMND5B (required for meiotic nuclear division 5 homolog B)
- SVOP (SV2 related protein)
- ASPNAT (aspartate N-acetyltransferase)
- FAM43A (family with sequence similarity 43 member A)
- KCTD15 (potassium channel tetramerization domain containing 15)
- PIN1 (peptidylprolyl cis/trans isomerase, NIMA-interacting 1)
- RALY (RALY heterogeneous nuclear ribonucleoprotein)
- ITPKA (inositol-trisphosphate 3-kinase A)
- PTMS (parathymosin)
- IFT20 (intraflagellar transport 20)
- CTXN1 (cortexin 1)
- PFKM (phosphofructokinase, muscle)
- SCARF1 (scavenger receptor class F member 1)
- CAMKV (CaM kinase like vesicle associated)
- ENO2 (enolase 2)
- GCAT (glycine C-acetyltransferase)
- RBFOX3 (RNA binding fox-1 homolog 3)
- PRELID3A (PRELI domain containing 3A)
- CAMK2B (calcium/calmodulin dependent protein kinase II beta)
- DAGLB (diacylglycerol lipase beta)
- DHRS3 (dehydrogenase/reductase 3)
- GBA2 (glucosylceramidase beta 2)
- MLF2 (myeloid leukemia factor 2)
- KCTD17 (potassium channel tetramerization domain containing 17)
- KCNS1 (potassium voltage-gated channel modifier subfamily S member 1)
- KCNAB3 (potassium voltage-gated channel subfamily A regulatory beta subunit 3)
- PRRG2 (proline rich and Gla domain 2)
- RGS11 (regulator of G protein signaling 11)
- RAPGEFL1 (Rap guanine nucleotide exchange factor like 1)
- NECAB3 (N-terminal EF-hand calcium binding protein 3)
- LY6E (lymphocyte antigen 6 family member E)
- MRM1 (mitochondrial rRNA methyltransferase 1)
- PNKD (PNKD metallo-beta-lactamase domain containing)
- DDN (dendrin)
- CXXC5 (CXXC finger protein 5)
- TMEM25 (transmembrane protein 25)
- PLXDC1 (plexin domain containing 1)
- SHISA4 (shisa family member 4)
- SCN1B (sodium voltage-gated channel beta subunit 1)
- NRGN (neurogranin)
- PRRT2 (proline rich transmembrane protein 2)
- PVALB (parvalbumin)
- KAZALD1 (Kazal type serine peptidase inhibitor domain 1)
- KCNK4 (potassium two pore domain channel subfamily K member 4)
- CRIP2 (cysteine rich protein 2)
- PORCN (porcupine O-acyltransferase)
- LIMD2 (LIM domain containing 2)
- THEM6 (thioesterase superfamily member 6)
- EXTL1 (exostosin like glycosyltransferase 1)
- KLHDC4 (kelch domain containing 4)
- ZFAND2B (zinc finger AN1-type containing 2B)
- MPPED1 (metallophosphoesterase domain containing 1)
- NPY (neuropeptide Y)
- CDC25B (cell division cycle 25B)
- FAM131A (family with sequence similarity 131 member A)
- CCL27 (C-C motif chemokine ligand 27)
- VPS52 (VPS52 subunit of GARP complex)
- CA7 (carbonic anhydrase 7)
- STARD10 (StAR related lipid transfer domain containing 10)
- UBE2QL1 (ubiquitin conjugating enzyme E2 QL1)
- HPCA (hippocalcin)
- SSTR3 (somatostatin receptor 3)

Set: Cortex RNA M43 Module (Ivory) PMID26900923
Study: PMID:26900923
